Gene set: BRD-K46373671_-666_A375_6.0_h_10.0_um
Species: Homo sapiens
Database: Harmonizome dataset LINCS L1000 CMAP Signatures of Differentially Expressed Genes for Small Molecules
Set type: small molecule perturbation
Association: gene-small molecule associations by differential expression of gene following small molecule perturbation
Measurement: gene expression by L1000 assay

Increased expression (46):
- 1060P11.3
- ADGRG6 (adhesion G protein-coupled receptor G6)
- AMIGO2 (adhesion molecule with Ig like domain 2)
- ARHGEF3 (Rho guanine nucleotide exchange factor 3)
- AZGP1 (alpha-2-glycoprotein 1, zinc-binding)
- BCL2A1 (BCL2 related protein A1)
- CD200 (CD200 molecule)
- CD52 (CD52 molecule)
- CEACAM5 (CEA cell adhesion molecule 5)
- CPA3 (carboxypeptidase A3)
- CRABP2 (cellular retinoic acid binding protein 2)
- CYP1B1 (cytochrome P450 family 1 subfamily B member 1)
- DENND2D (DENN domain containing 2D)
- DNAJC12 (DnaJ heat shock protein family (Hsp40) member C12)
- DNAJC15 (DnaJ heat shock protein family (Hsp40) member C15)
- DRAM1 (DNA damage regulated autophagy modulator 1)
- EIF5A (eukaryotic translation initiation factor 5A)
- FHL1 (four and a half LIM domains 1)
- FNBP1L (formin binding protein 1 like)
- GPR137B (G protein-coupled receptor 137B)
- GSN (gelsolin)
- HBB (hemoglobin subunit beta)
- ID4 (inhibitor of DNA binding 4)
- IER3 (immediate early response 3)
- ISG20 (interferon stimulated exonuclease gene 20)
- KLF2 (KLF transcription factor 2)
- KRT18 (keratin 18)
- LIMCH1 (LIM and calponin homology domains 1)
- LXN (latexin)
- MARCKSL1 (MARCKS like 1)
- MCAM (melanoma cell adhesion molecule)
- MEST (mesoderm specific transcript)
- NEBL (nebulette)
- PLAT (plasminogen activator, tissue type)
- RHOB (ras homolog family member B)
- S100A4 (S100 calcium binding protein A4)
- SLC16A4 (solute carrier family 16 member 4)
- SLC16A6 (solute carrier family 16 member 6)
- SLC1A1 (solute carrier family 1 member 1)
- SMAD3 (SMAD family member 3)
- SPOCK1 (SPARC (osteonectin), cwcv and kazal like domains proteoglycan 1)
- SRGN (serglycin)
- TCTA (T cell leukemia translocation altered)
- TNIK (TRAF2 and NCK interacting kinase)
- TPD52L1 (TPD52 like 1)
- TPM2 (tropomyosin 2)

Decreased expression (17):
ASS1, BEX3, C1S, CCND1, CNPY3, COL5A2, CTSG, DDX3Y, KRT5, KRT6A, LAPTM4B, PLTP, PPL, RRS1, S100A2, SERPINF1, SPRR1B
